Organism: Homo sapiens
Source: Enrichr library LINCS L1000 Chem Pert
Set type: genes differentially expressed after treatment with a drug or compound
Resource: https://clue.io/

Up-regulated or higher (107):
ADAMTS8, AGER, ALG6, ANAPC5, APOA1, ARHGAP33, ARHGAP35, ATXN2L, BAHCC1, CTBP2, CTSB, CWH43, CYP51A1, DICER1, DPT, EDEM1, EHD2, EID1, EN1, GGCX, GLRX3, GPD2, GSAP, GUF1, HK1,
HNRNPA3, HSP90B1, HSPA1L, HTR3A, HTT, HUNK, HUS1, ID3, ID4, IFNW1, IL16, IL22RA1, IQGAP1, IQSEC3, ISL1, ITCH, ITGB4, ITGBL1, ITM2B, KCNJ12, KCNK5, KCNMA1, KDM4A, KIAA0509, KIF18B,
KIF22, KIR3DL1, KLHL20, KRT19P2, LAMP2, LMO4, LMX1B, LOC145678, LPCAT3, LZTS1, MAP4K5, MAPKBP1, MELK, MPP3, NASP, NFIB, NPTN, NRP1, NRXN2, OLFML2B, OPTN, P2RY2, PCMT1, PDE4DIP, PIGF,
PIP, PIP4K2A, PMS2P1, PNOC, PPFIBP2, PPIA, PPP1R17, PPP1R9A, PPP2R5B, PRMT8, PRNP, PRR14, QKI, RETSAT, SEC63, SHTN1, SNRPD3, TBX10, TCF12, TCF3, TDRD3, TFCP2, TM4SF1, TM9SF1, TNFAIP8,
TNFRSF11B, UBAP2L, UGDH, VAMP2, WSB1, ZNF329, ZNF407

Down-regulated or lower (117):
ABCA6, ADGRB3, AGL, ALOX5AP, AMACR, AP3S2, APEH, AQP1, ARHGAP25, ARID5B, ARMH3, ARNT2, ART1, ASAP3, ASCL1, ASPN, ATG12, ATP6V1D, ATP9A, ATXN7L1, AURKA, B3GALT1, B4GALT3, BAIAP3, BBX,
BHLHE40, BMP1, BNC2, BRCA2, BTC, C6orf62, CACNA1I, CACYBP, CALD1, CALM1, CARTPT, CASKIN2, CBFB, CCDC33, CCDC40, CCDC85B, CCL19, CCL5, CD84, CD8B, CDC14B, CDV3, CEP135, CEP83, CFLAR,
CHD3, CHIC2, CHMP6, CIAO3, CIB2, CLN3, CNGB1, CNNM1, COL1A1, CORIN, CRB1, CREB1, CTSS, DAXX, DDR1, DNAJB4, DNAJC4, DVL2, E2F4, EHD1, EHMT1, EIF1AX, EIF4EBP2, EML3, EMX1,
EPHA3, ESRRA, ESS2, EXOC7, F11R, FAM120A, FKBP4, GABRA4, GFI1B, GLI2, GNA11, GNG5, GPRASP3, GTF2E2, HAND2, HEG1, HRH4, HROB, IQGAP1, LRP10, MAP3K4, METRN, MRPS2, NGRN, NR1H2,
PIN1, PLEKHM1, PROS1, PSMD2, RAB27A, RSRP1, SH3BP5, SHB, SPX, SRC, STAT5B, SYNGR3, TIMP2, UTP25, ZNF79, ZNF862, ZNF91

Gene set: CPC014 A549 24H-BRD-K91701654-10.0
